Organism: Homo sapiens
Source: CM4AI KOLF21J CRISPRi Gene Perturbation Atlas, Harmonizome

Up-regulated genes (333):
ABAT, ACAN, ACOX2, ADAP1, ADGRF3, ADH1A, ADRA2A, AMIGO3, ANHX, ANKRD30B, ANKRD40, AP3S2, APOBEC3B, APOBEC3G, APOC2, ARHGAP36, ARID3B, ARMC3, ATP1A2, BAHCC1, BECN1, BGN, BRICD5, BRINP3, BST1,
BTAF1, BUB3, C16orf54, C17orf114, C1orf162, C1QL4, C20orf204, C2orf66, C2orf81, C9orf152, CAPN9, CATSPERZ, CCDC170, CCDC27, CCDC62, CCDC9, CCDC92, CCDC9B, CCIN, CCN5, CCN6, CCR3, CD177, CD22, CD93,
CDHR4, CDHR5, CDV3, CELF3, CEP44, CEP57, CES3, CFAP107, CFAP54, CFLAR, CHRNA6, CHTF8, CIITA, CITED1, CLDN5, CLDN9, CLEC20A, CLEC4C, CMC1, CORO6, COX7A1, CPB2, CPLANE2, CPO, CRHBP,
CRIP1, CRYBA1, CRYBA4, CSAG3, CXCR4, CYP3A43, CYP4F12, DCTN6, DDOST, DERPC, DNAH10, DNAI7, DNAJB13, DNAJB7, DRC5, DRG1, DYNLT4, ECE2, ECM1, EFCC1, EFHB, EHF, EIF5, EPHB3, EPHB6,
EREG, ERICH6, EVI2A, FAM167A, FBXL18, FCGR2A, FKBP9, FMC1, FNDC1, FOLR2, FOXA2, FOXD1, GAL3ST2, GALNT12, GATA6, GBA3, GCFC2, GDF6, GDPD3, GH1, GPC2, GPR33, GPR4, GPR52, GPR68,
GTF2A1, GUCY2D, GUCY2F, H3-7, HAMP, HBS1L, HDAC11, HGD, HLF, HMGB4, HSD17B6, HSPA1L, HYOU1, IDO2, IFITM10, IFNL4, IGFL4, IL13, IL17B, IL17C, ING5, INTS4, ITGA11, IZUMO4, JADE3,
JMJD8, KCNA7, KCNK9, KCNRG, KHDC1L, KIAA2012, KISS1, KLF1, KLHL30, KLK11, LAX1, LCN12, LEMD3, LGALS14, LRG1, LRRC10B, LRRC24, LRRIQ3, LSM11, LTB, MALRD1, MARCOL, MCMDC2, MOCS3, MREG,
MS4A4E, MTNR1B, MUC16, MUSK, MYLK2, MYO1A, MYOZ2, NBPF8, NDST2, NEDD1, NEUROG3, NFIX, NGEF, NMUR1, NODAL, NPC1L1, NPHP1, NPPC, NR4A3, OAS3, OAZ3, OCM, OPTC, OR10A4, OR56B1,
OR5B21, OR6B1, OXER1, PABPC1L2A, PADI3, PCDH8, PCDHA13, PCDHGA2, PDE1B, PENK, PHACTR3, PIGC, PITX1, PLCD4, PNLIPRP2, POLE, POLR2J2, PPM1L, PPP1R27, PRDX5, PROM2, PROZ, PRPF6, PRRT1B, PRSS2,
PRSS36, PRSS55, PTGER1, PTH, PXDC1, PXT1, RAB6A, RAB6D, RASGRP3, REN, REPIN1, RFPL2, RGS11, RGS20, RGS8, RIN1, RNF4, RSPO1, RUNX3, S100A4, SAA4, SCARF1, SDR42E2, SEMA3G, SERPINB8,
SERTM1, SH3GLB1, SHOX, SLC22A11, SLC22A14, SLC28A1, SLC31A2, SLC35D3, SLC38A12, SLC4A3, SLC5A11, SLC6A1, SLC8A3, SLC9C2, SLX1A, SMIM36, SMYD1, SNX18, SNX7, SORT1, SOWAHA, SPATA31H1, SPP1, STAB2, STING1,
STK31, STX16, SUN3, SYCP1, SYTL4, TAL2, TCIM, TDRD6, TEX12, TEX19, TFCP2, THRSP, TICAM1, TIMM9, TINAGL1, TMEM132C, TMEM176A, TMEM176B, TMEM31, TMEM81, TMF1, TMIGD2, TMPRSS11F, TPH1, TPPP2,
TRIM15, TRIP10, TRPM6, TSLIG1, TSPAN8, TTC22, TUBB8, UBAC2, UCP3, UROC1, USP17L2, USP26, USP3, VAV1, VN1R1, VSTM5, VWC2L, WASF1, WNT10B, ZBED6, ZC3H11C, ZC3HC1, ZDHHC1, ZDHHC9, ZNF10,
ZNF230, ZNF33A, ZNF514, ZNF547, ZNF569, ZNF583, ZNF711, ZWINT

Silenced gene: CYB5D2
